Gene list: BC-37-HI51_1uM
Species: Homo sapiens
Database: Harmonizome dataset NIBR DRUG-seq U2OS MoA Box Gene Expression Profiles
Description: Dose=1uM, Adenosine antagonist-1, Adenosine A2B Antagonists;Adenosine A3 Antagonists targeting ADORA2B, ADORA3 (Novartis, 10291948)
Link: https://pubchem.ncbi.nlm.nih.gov/compound/10291948
Set type: drug perturbation
Association: gene-drug perturbation associations by differential expression of gene following drug perturbation
Measurement: gene expression by RNA-seq

Increased expression (2):
- PMEPA1 (prostate transmembrane protein, androgen induced 1)
- PPIB (peptidylprolyl isomerase B)
